# AD-07-US30_10uM

Organism: Homo sapiens
Source: Harmonizome dataset NIBR DRUG-seq U2OS MoA Box Gene Expression Profiles
Set type: drug perturbation
Association: gene-drug perturbation associations by differential expression of gene following drug perturbation
Measurement: gene expression by RNA-seq

Dose=10uM, Emodin, Casein Kinase II (CK2) Inhibitors targeting CSNK2A1, CSNK2A2, CSNK2B (Novartis, 3220)

Increased expression (2):
HDAC5, ATP6V0B

Decreased expression (11):
SCD, FDFT1, MESD, MSMO1, ERG28, SAMHD1, WNT11, RPRD2, RUNX2, FADS2, P4HA2

Link: https://pubchem.ncbi.nlm.nih.gov/compound/3220
